Organism: Homo sapiens
Source: BioGRID ORCS
Library: Brunello (human) (CRISPRn, knockout, Cas9)
Format: Pool, positive selection
Genes scored: 20107
Analysis: MaGeCK
Hit criterion: Score.2 (p-Value) < 0.1 AND Score.4 (sgRNA number) > 3.0
Study: Vervoort SJ (2021), PMID 34004147

Hits (545):
INTS12, INTS6, ALAD, PARS2, EIF4A1, SPOP, BTF3, LCOR, DOHH, METTL17, KIDINS220, NAA15, MRPL57, XPR1, SLC7A5, UCK2, RPL28, SLC25A51, MRPS23, UBXN7, COA7, LARP1, IMPDH2, INTS8, COX14,
ADRM1, ZMYND8, RPE, FASTKD4, OXSM, MDH2, ATP5ME, AFF1, RPUSD3, GATAD1, NDUFB3, ANKRD49, MTG1, SURF1, GATB, GTPBP10, MOCS3, ZNF217, STIP1, DARS2, ATP5F1C, MRPS34, COA6, NDUFA2, MTO1,
MCAT, SEPHS1, SLC25A19, RPUSD4, UFSP2, AZIN1, SEC63, NDUFS5, MTHFD2, SIN3B, CTC1, STRAP, TMEM70, PDS5A, NDUFA1, MRPL52, HMBS, MALSU1, GART, NDUFAF6, EARS2, MTHFD1, AASDHPPT, FBXO11, ZNF592,
PDE12, PPAT, ALDH18A1, DDI2, NDUFC1, TEP1, ARL8B, RPRD1B, WDR44, SUV39H1, IP6K1, SET, GTPBP3, COQ7, HK2, FASTKD5, ATPAF2, ERAL1, CTSG, ODR4, HSPA8, PDHB, WDR24, ACLY, HUS1,
MLST8, NDUFB7, TMEM165, EPC1, PARL, ATIC, MED23, IRF8, NUBPL, SHMT2, FAM193A, RHEB, UQCRB, LDLR, THRA, SDHAF2, FKBPL, TFAM, RNASEH2A, EED, GABPA, OR4K5, RNASEH2C, MRPS6, MRPS18A,
PHF6, MBNL1, TMEM242, GFM1, AKT1, NOA1, PTPMT1, TAFAZZIN, TLNRD1, CCM2, IPO11, PTCD2, TAF1D, SGF29, SDHA, CMC1, PSPC1, COQ3, PRXL2C, LRPPRC, THAP1, RUMY3, RFX5, TOP2B, MECR,
EDDM3A, FZR1, HSP90AB1, MIOS, CCNB1IP1, ACAD9, MRM3, WARS2, CAP1, SP3, CNBP, PPA2, NOVA1, UBE2G1, SP1, KHSRP, OR11H2, PYURF, ZNF622, DR1, ELP5, TKT, CMTM7, HTRA2, MTPAP,
NDUFS8, BMP2K, NCOA2, PHIP, COX20, NR2C2AP, STN1, GCDH, SLC2A1, DLAT, UBA5, WDR1, PITRM1, EIF3G, NF1, TOMM20L, XRCC2, SERF2, DPH3, RAD54L2, PRAC2, GTF3C1, COA8, ATP5MG, ATP5PO,
VEZT, ZNF273, UBE3B, GPD2, PABPC4, TADA2B, IGSF9B, YME1L1, MRPL18, TFB2M, BLCAP, CSRNP1, SLC3A2, ATP5F1E, EIF4H, NOM1, CAPG, CHCHD1, ARHGAP20, KLRG2, MPC1, NR3C2, TMED2, PPP1R35, MGAT3,
FOXP1, HELZ2, HEATR1, QKI, STIMATE, NECAB1, TBCK, PAPOLA, DRAP1, MRRF, TOMM70, ATP5PD, ATP5MJ, TMEM150B, NONO, ANG, EZH2, SLC29A1, PARP2, MRPL17, RARS2, CCDC117, ASH1L, APBB1IP, C2CD4B,
USP21, INTS5, MRPS16, F8A1, C6orf62, LACTB2, LY9, BEAN1, MED13L, MRPL44, HTRA4, TOE1, PRELID3B, FPGS, MST1R, RCC1L, SEPTIN11, NAT1, PHF12, ZNFX1, ACOT2, SEMA4F, CLPTM1L, SRBD1, PTPN13,
EIF1AX, MRPS14, MRPL10, AHCYL1, OR4K13, ABI3BP, POLR1G, MRPL51, LRRC25, GOLGA6L4, PDHA1, VDAC2, RAD23B, WT1, LSM12, ZNG1F, CIB1, TYMS, LY6G5C, SCARA5, PPARGC1B, NDUFB5, LAMTOR2, RRS1, NCKIPSD,
PLAT, PDCD10, ZGRF1, DCAF7, HIKESHI, GRPR, WDR59, SLC35F4, ZFAND3, ATL2, SMARCD2, DHRS1, PSMB9, MMGT1, TEDC1, RCAN2, KRTAP2-4, SPIDR, TIMM23, UTP18, TIMP2, NDUFA7, PGAM4, USP7, TFAP4,
EXOSC9, RTN4RL2, EIF3J, MIPEP, DACT1, CCDC112, RAB2A, ZMYM3, RBM38, SMARCAD1, AIG1, GPR88, CTU1, GPR85, RTN1, OR11G2, OAF, DISP2, CCDC171, LOXL2, SELENOI, BTNL2, REM1, ZMPSTE24, LTB4R,
CRISPLD1, ATP5F1A, PRB3, PIGL, DCUN1D3, RPS6KB1, HHIP, NTF4, ZMYND15, KCNC1, MAPKAP1, USP10, OR4K14, PPIP5K1, S100A13, PYGO2, GRM3, PAX2, MT1HL1, KRTAP5-6, SLC71A1, PLXNB3, LCLAT1, ZBTB18, GTPBP1,
SPRR3, FABP5, SOWAHB, NAGK, HACL1, PCDH9, PBXIP1, RAB14, SLC68A1, BAAT, TMEM106B, ALDH3B1, BLOC1S2, CPSF4, MRGPRX2, HEG1, VCPIP1, RAB11FIP3, MALL, TWNK, SBF2, TMED10, SORBS3, AGR3, TRIAP1,
VPS13D, ALKBH7, MPDU1, TRIM47, TRIM72, DIS3L, RBFOX1, AGPAT5, USP17L27, UGP2, STOML3, MRPS35, PABPC3, PCIF1, SPHK2, GTF3C6, SNRPE, RAD51B, UNKL, ATAD3A, SYNJ2BP-COX16, COG1, RECQL4, KRTCAP2, SPRR1B,
TIMM21, KCNK13, BMP4, FERRY3, STRN3, SERTAD3, TAS2R31, SMKR1, SLC6A4, ZBED6, MACO1, FGF9, ZNF649, RBMS1, ATOH8, RAB34, HOXC9, SPEF1, PLPP6, G6PD, ZBED4, MLPH, MBD2, DCST2, DUS4L,
NKX3-1, RPGRIP1, CERS2, PGRMC1, TMPRSS9, FOCAD, HSPA14, PRRC2C, DKK1, FAM185A, SLIRP, GRK2, USP22, CTBP1, CITED4, ZNF684, IL36A, AP3M2, USP17L7, PDLIM5, MED22, PBK, VTN, STAT4, COCH,
PRMT6, VRK1, KRTAP10-3, DDIT4L, KLHL7, ENTPD3, PLA2G5, CHAC2, IQUB, DNAAF4, PRKD1, F11R, PLK4, SNRPA, NXNL2, NDUFA3, ROPN1, COPG2, LENG1, DEFB130B, NBPF11, ANGEL2, MRPS33, ATP8A1, UGT2B10,
ZNF280B, P2RY12, SHPK, GP5, SNRPB2, NT5C1B, ADAMTSL1, H2BC7, AURKAIP1, UGT2A3, CIDEB, DCHS2, FAABTP, FKBP8, TMEM9, RNPEP, ZBTB11, MED1, LINC02873, DICER1, TCN2, MTRF1, CASTOR2, PCDHGA4, CDSN,
AVEN, UGT1A5, ADAT2, DEFA3, SOCS3, EML6, ACHE, OR5AU1, AKR1C2, KRTAP10-6, ARSD, AAK1, CEACAM6, OTOL1, MPL, ABCA13, OR6Y1, SMPD3, DNAAF5, NDUFAF8

Screen: Increased resistance to drug in THP-1, AZD5576 (CDK9i) 150.0 nM
KO of the hit gene results in increased proliferation in the presence of the CDK9 inhibitor AZD5576
Cells: THP-1 (Monocytic Leukemia Cell Line)
Setup: Drug Exposure, 21 Days, AZD5576 (CDK9i) 150.0 nM
Phenotype: response to chemicals
